# CPC006 H1299 6H-ym-155-0.310000002384

Organism: Homo sapiens
Source: Enrichr library LINCS L1000 Chem Pert
Set type: genes differentially expressed after treatment with a drug or compound
Resource: https://clue.io/

Up-regulated or higher (95):
CARMIL1 HSPA8 IL13RA1 IFT81 AASS SMNDC1 MTERF3 FASTKD5 PDLIM4 REEP5 INF2 NR0B1 JUN SNHG20 IL16 GPR107 ADH5 CPD HOMER2 CA4 ASB4 URI1 DDX31 NABP1 PTK2B
ARMH3 ACO2 FKBP14 APOE MACF1 TANC2 ATXN2L CYP2R1 SLC27A3 NOTCH1 DIAPH2 PPFIBP2 PPCDC ITGB5 TMCC1 VDAC1 BCLAF1 CEP72 GNG5 TBC1D1 FZD3 ATP2C1 TCERG1 LILRB3 WASHC3
PDK3 HNF4A NUDT7 NR3C1 MAGOHB OAT ING1 NUDT21 NRF1 LRPAP1 UBE2C DTNA CDHR1 BMP7 NIPSNAP1 SYNGR3 EHD2 ARID5B FOXM1 ATP2B3 TBX10 UTP25 IL22RA1 CTRB2 LCN2
RGS10 CA12 LAP3 AKAP13 LHX1 CENPS OTOF CLU PLCE1 ANKRA2 CEP76 ADRA1A SLC5A6 XPNPEP1 ARHGAP28 HDAC6 DBP NR0B2 UBQLN2 FOXC2

Down-regulated or lower (64):
ADGRE5, ALDH4A1, CIB2, CNOT6, ARHGAP11A, KDSR, GZMK, DNTTIP2, ARHGAP25, CTNNA1, DNAJC9, ABL1, BHMT2, MLLT11, FDPS, ATP6V0C, AP3S2, RECK, ALDH18A1, HPCAL4, BHLHE40, AFF1, CDK6, ADAM22, APOOL,
PLEKHM1, CRIPT, ZNF862, CDK13, ATP5MG, EVL, CDK10, DYSF, C6orf62, NPAS2, EIF4B, DENR, XPO7, AAK1, AMBN, PCM1, GATA3, H2AC11, ACOX1, F3, PPIG, ERG, CASQ2, RAB27A, DKC1,
ECEL1, ZNF821, EAF2, KRT31, LHFPL6, CYP1A1, GABRR2, GP9, OXA1L, IGFBP1, SDHAF3, DPT, GRB7, ANKRD2
